# CPI-203

Organism: Homo sapiens
Source: Enrichr library Proteomics Drug Atlas 2023
Set type: proteins whose abundance changes after treatment with a compound
Resource: https://www.nature.com/articles/s41587-022-01539-0

Up-regulated or higher (144):
ABAT ABCA12 ABCB1 ABCB4 ABLIM2 ACAP3 ACVR2A ADCK5 ADI1 AHNAK AHNAK2 ALAD ANGPTL4 APLP2 ARG2 ARVCF ASNS BAHD1 BAIAP2 CA8 CAPN5 CASTOR2 CCN2 CCND1 CCND3
CCNDBP1 CDKN1A CEMIP2 CLIC3 CLSTN3 CLU CNNM4 CRIPT DAAM1 DCXR DGAT1 DGCR2 DGKQ DLGAP4 DNAH12 DNAJC1 DOP1B EFNB2 EIF4EBP2 ENC1 EPPK1 ERN1 ESPN EVI5L FAM234A
FBXL6 FBXL8 FBXO21 FBXO33 FBXW5 FTH1 FTL GAREM1 GBA2 GCH1 GFPT2 GKAP1 GLCE H1-0 HELZ2 HEXIM1 HMCN1 IRS2 IRX4 JAK1 JPT1 JUN KCTD21 KDM3A L1CAM
LRCH4 LRRC58 MAP2 MAPK8IP3 MARCKSL1 MARK4 MCRIP1 MFGE8 MIDN MT1E MT1F MT1X MT2A MTHFR MTRES1 MYORG NEU1 OAT OGDH OPTN OSBPL6 OSTF1 P2RX4 PEG10 PGM2L1
PLD1 PLD3 PLOD2 PLXNA3 PNPLA2 POLG PPARGC1B PPP1R13B PPP1R2B PRAF2 RETSAT RHOB RTL8C SDCBP SLC12A4 SLC26A6 SLC2A13 SLC9A1 SLFN5 SORBS1 SPATA2L STXBP1 TANGO2 TAOK3 TAX1BP3
THEMIS2 TM7SF2 TNFRSF6B TOR1B TPPP TPRN TRIM36 TST TUFT1 UBR3 UNC5B VGF VWA5B2 WDR47 ZER1 ZFYVE1 ZNF276 ZNF503 ZNF654

Down-regulated or lower (148):
ADGRF1, ADGRG1, ADGRG6, AKAP12, ANKRD22, ANO1, AP4S1, AREG, ARHGAP22, ARL14EPL, ASIC1, AURKA, C2CD4C, CARD10, CARD8, CASP4, CBX6, CCNA2, CDCA7, CEP57, CEP72, CRADD, CUEDC2, CYP24A1, DCLRE1A,
DDR1, DHRS3, DIXDC1, DRC9, DUSP4, DUSP9, EGR1, EHF, ELF3, EPN3, EREG, ERRFI1, ESRP1, ETS2, F3, FBXO4, FGFBP1, FOXM1, G2E3, GLI2, GLT8D1, GMNN, GPANK1, GPAT2, GPRC5B,
GRHL2, HAS3, HMGCR, HOXA7, HOXB8, HS3ST1, HS6ST2, IFIH1, IFRD1, IL27RA, IRS1, JADE2, KCNN4, KCTD15, KIF18B, KIF22, KLK6, L3MBTL3, LAMC2, LTBR, MACC1, MCM10, MKS1, MMACHC, MMP14,
MVB12B, MYH15, NAV3, NEK3, NRP1, OLFM2, PARP8, PCSK9, PDE4B, PHF19, PHLDA1, PLAU, PLD6, PLEKHG4, PPRC1, PRAME, RAB29, RAB3IL1, RAD51AP1, RASSF2, RCHY1, RGS3, RINL, RNF145, RTL6,
RUSC2, SASS6, SBNO2, SCARA3, SCNN1A, SEMA3B, SEMA6B, SERPINC1, SGO1, SH3RF2, SLC20A1, SLC2A3, SLC38A5, SMAD1, STC2, SUV39H1, SYNE4, SYTL3, TACSTD2, TBC1D32, TCF12, TESC, TFAP4, TFPI, TMCO4,
TMEM98, TNS4, TPGS2, TRAF3IP2, TRIB1, TRIM16, TSLIG3C, TYRO3, UBXN8, UNC13D, UPP1, VIM, WDR76, WNT10B, WSB2, ZBTB20, ZBTB7B, ZNF114, ZNF444, ZNF507, ZNF584, ZNF618, ZNF827
